# AC-98-UW57_0.1uM

Organism: Homo sapiens
Source: Harmonizome dataset NIBR DRUG-seq U2OS MoA Box Gene Expression Profiles
Set type: drug perturbation
Association: gene-drug perturbation associations by differential expression of gene following drug perturbation
Measurement: gene expression by RNA-seq

Dose=0.1uM, Suplatast (Novartis, 71774)

Increased expression (5):
BUD31, RPL41, RPS27, RPS29, RPL38

Decreased expression (2):
- ZFHX3 (zinc finger homeobox 3)
- EI24 (EI24 autophagy associated transmembrane protein)

Link: https://pubchem.ncbi.nlm.nih.gov/compound/71774
